Gene list: Anethole trithione_BT-474
Species: Homo sapiens
Database: Harmonizome dataset Tahoe Therapeutics Tahoe 100M Perturbation Atlas
Description: Anethole trithione perturbation in BT-474 cell line (Tahoe Therapeutics)
Set type: drug perturbation
Association: gene-drug perturbation associations by differential expression of gene following drug perturbation
Measurement: gene expression by RNA-seq

Increased expression (100):
MYH9 CLTC CEP250 ANKRD36C CDK12 SRCIN1 PDLIM5 RAB22A PLEC HSP90AB1 NRIP1 VEGFA DIAPH1 ITCH FNDC3A STAT1 PHLDB2 DOCK5 APP PPP1R15A SET NTN4 NCOA3 TMSB4X LIMCH1
ITGA2 PSMD3 HNRNPA2B1 EPAS1 MAP7 PARP14 CLIP1 DSPP RPS6KA3 ZNFX1 MLLT6 HUWE1 SMYD3 RPL3 LRRC59 VCP TPM3 KPNA4 STRN3 HSPA8 CDH15 KLC1 KRT8 OSMR KRT18
DDX5 PATJ SEPTIN9 EFNA5 SRSF5 APLP2 HMGB2 FAM219A ITGB1 SAMD4A PABPC1 PIP4K2B BZW1 LPP YWHAZ RAD21 ADAR HNRNPU PRRC2C SRRM2 CTNNA1 MYOF ZSWIM6 ARHGEF10 ITGA3
LOC112694756 ABCC3 TNFAIP8 INSR VAV3 MYO5B MMP24OS SPTAN1 PNN INCENP PMM2 NABP1 H1-0 ENAH BAIAP2L1 CALCOCO2 ATP1B1 ASCC3 CEP95 ACTN1 ADAM10 PLSCR1 LARP4B ACIN1 ZSWIM4

Decreased expression (100):
RPL23 RPL19 PTMA RPL35A HSP90AA1 TSC22D2 YWHAB HMGCS1 SCD RUNX1 ACACA VMP1 CALM1 NDRG1 ACSL3 ACSS2 RPS29 RPL31 RPL37A MT2A NAMPT TPT1 RPLP1 TMEM123 ELOVL5
TMSB10 SHROOM3 MUC6 ZFP36L1 GAPDH SLC38A1 GRB7 RPS8 FTL CCND1 RPS6 PPDPF POTEF MBOAT2 CSNK1A1 FTH1 ALCAM RPS13 PBX1 RPS20 GNAS RPL34 RPS15 GRB10 HSPA5
KMT2E ESYT2 ATP1A4 RPS16 ZMYND8 ABTB2 RPS3 RPS19 RPLP2 SOX4 VDAC1 NDUFAF6 ANXA2 RPS24 AGR2 RPL12 NEDD4L P4HB TRPC4AP FASN ATP5F1B HIF1A CHCHD2 ACSL1 RPS14
RPS10 HSPD1 RPS23 ACTG1 UQCRB GMDS RPL36 RTN3 ABCC5 TOP1 NEBL SMIM14 FDPS RPS25 GRHL1 KDM5B RPS6KA5 EIF5B RPL7 HSPB1 DENND1A RPL9 EIF1 CD9 MIEN1
